Organism: Homo sapiens
Source: Enrichr library LINCS L1000 Chem Pert
Set type: genes differentially expressed after treatment with a drug or compound
Resource: https://clue.io/

Up-regulated or higher (26):
- DTNA (dystrobrevin alpha)
- CDC42EP4 (CDC42 effector protein 4)
- DDX47 (DEAD-box helicase 47)
- ERVMER34-1 (endogenous retrovirus group MER34 member 1, envelope)
- ABCC5 (ATP binding cassette subfamily C member 5)
- CCDC30 (coiled-coil domain containing 30)
- CCL5 (C-C motif chemokine ligand 5)
- CTNNAL1 (catenin alpha like 1)
- CLEC7A (C-type lectin domain containing 7A)
- PTBP2 (polypyrimidine tract binding protein 2)
- KCNS1 (potassium voltage-gated channel modifier subfamily S member 1)
- ABCB6 (ATP binding cassette subfamily B member 6 (LAN blood group))
- EIF5A (eukaryotic translation initiation factor 5A)
- MYCBP (MYC binding protein)
- PATJ (PATJ crumbs cell polarity complex component)
- HAVCR1 (hepatitis A virus cellular receptor 1)
- NR0B2 (nuclear receptor subfamily 0 group B member 2)
- FSD1 (fibronectin type III and SPRY domain containing 1)
- NPR1 (natriuretic peptide receptor 1)
- AQP7 (aquaporin 7)
- FGA (fibrinogen alpha chain)
- RAB3GAP1 (RAB3 GTPase activating protein catalytic subunit 1)
- NR0B1 (nuclear receptor subfamily 0 group B member 1)
- MARS1 (methionyl-tRNA synthetase 1)
- ATN1 (atrophin 1)
- PRR5 (proline rich 5)

Down-regulated or lower (30):
SLC38A6 SRPK3 CDK10 APRT NRTN PLSCR2 SLC29A1 SPINK2 IGFBP1 POP5 CIB2 ATG3 POLR3F SLC30A10 FXR1 RFPL2 PODXL CCDC92 SLC38A7 ASGR2 PLSCR4 APC2 PLXNB1 CDT1 SLC35E2A
NRSN2 FAM53B PLVAP SERPINB3 CACNB1

Gene set: CPC005 MCF7 6H-homatropine bromide-10.0
